# CPC006 HCC515 24H-vorinostat-10.0

Organism: Homo sapiens
Source: Enrichr library LINCS L1000 Chem Pert
Set type: genes differentially expressed after treatment with a drug or compound
Resource: https://clue.io/

Up-regulated or higher (192):
A2M, A4GALT, ABI2, ACAA2, ACAT2, ACKR4, ACOX1, ACOX3, ACSBG1, ACTG1, ADIPOR1, AFG3L2, AGL, AGPAT1, AKAP8L, AKR1C2, AKR7A2, ALAD, ALAS1, ALDH1B1, ALDH7A1, ALOX5AP, AMDHD2, ANGEL2, ANKMY1,
ANKRA2, AOC3, APBB2, APMAP, APOE, ARF3, ARHGAP28, ARID1A, ARIH1, ASIP, ATN1, ATP5MJ, ATP6AP2, ATP6V0A2, BABAM2, BAX, BCL6, BCL7B, BCL7C, BHMT2, BMP15, BNIP3, C11orf71, C1QA, C1QB,
C2CD3, C6orf120, C9ORF38, CA12, CA5BP1, CACNA1D, CAMK2B, CAPN9, CASQ2, CCHCR1, CCKBR, CCL4, CCNA1, CCNA2, CCND2, CCT6A, CDC14B, CDC20, CDKN2A, CDS2, CFH, CHRD, CHRNA2, CLASP2, CLDN18,
CLPTM1, COL18A1, COL1A1, COL6A3, COLGALT2, COPS7B, COPS8, COPZ2, CRH, CTAGE11P, CTBP1, CTNNA1, CXCL3, CXCL5, CYP11B1, CYP2E1, DHRS12, DHX32, DNMT3L, DPM2, DPT, DST, DSTNP2, EDA, EDEM3,
EI24, ELK1, ELP4, EMG1, ENPP1, EPB41L1, EPHA3, EPS8L1, ETV2, EXOG, FAM168A, FAM174C, FAM182B, FAS, FBXO24, FEZ2, FOSL2, FOXN3, FRS2, FSHB, GADD45A, GALR2, GHR, GNAS, GNB5,
GNL3L, GOLGA1, GSTM1, GTF2E2, H2AX, HAB1, HIGD1B, HLA-DRA, HLA-F-AS1, HMGXB4, HMOX2, HSPA4, HSPH1, HTR5A, INF2, IPO13, ITGA2, ITGB4, KCNJ5, KLHL35, LOX, MACROH2A1, MAMLD1, MCOLN1, MINDY1,
MPIG6B, MRPS12, MYNN, NAXD, NOTCH1, NSG2, P2RX5, PACSIN3, PAGR1, PDE3B, PKP3, PLPBP, PNLIPRP2, PNP, PPP1R3D, PPP6R1, PRDX6, PROS1, PTPN12, PTPRF, PWP1, RAD50, RELB, RIPOR1, RMC1,
SDHAF3, SEPTIN6, SNX6, SPDEF, STUM, TAF1A, TAF7L, TAF9B, TBX10, TCP11L1, TEDC2, TMEM230, TRIM2, VCAM1, VWA7, ZNF274, ZNF586

Down-regulated or lower (303):
BPHL CDHR5 CEP57 TCERG1 HROB RPL18 GAPDH ADAMTS9 DOK4 NPEPL1 MYBL2 DBN1 CIRBP ARHGAP25 BCL6 GMIP AMD1 CALML3 UTP25 CLASP1 ZSCAN16 PLSCR2 CD207 ARHGEF40 RREB1
ARHGAP26 CDC42EP3 COL4A6 SATB1 ALMS1 PLSCR4 ALOX12 ASMT TMEM267 SH3BP5 BLNK ASNS CDC27 MNAT1 FRAT1 MVB12B CCDC81 APAF1 C3 COA1 BMP7 ARL3 DPP6 NCK2 CD47
ANKRD27 SMNDC1 SHB ANKRD2 CACNG2 C2CD2 HNRNPC ABL2 AURKA GPD2 ASGR1 RBM15B DMAC2L CHD7 LSR CAMK2G CDV3 UBE2L6 DEGS1 DENR HLA-DMA DAXX ATP5PD TRAM2 ACOT13
ADD3 GTF2A1 ERC2 TXNL4B ATP6V1D ANKHD1 GPR25 PKLR RPN1 SMAD3 ANKRD36BP2 FLOT1 NENF AASDHPPT DCAKD C7 SLC29A1 H2AC8 CLCNKB CNN3 OGT BIN1 KIF14 PPP1R14B GLRX
CASP10 AMH BOP1 ANKRD12 GALE AKR1C1 ACTR2 ASAP2 ZYX CDC42EP2 DNAI2 CYB561D2 ADGRE3 FCAR CBX3 H2AZ2 DNAJC4 IFNA2 CCL18 CLDN7 H2AC4 APOBEC3G CTRL CD84 C8A
JPT2 GPLD1 PMS2P3 SGF29 BLOC1S1 MYCBP AKTIP HESX1 FUBP1 DNAJC6 DLX4 HOMER3 ZRSR2 EIF4G1 FGF18 LINC01565 ENOPH1 DCK CDKL5 APPBP2 ABHD2 GABRA5 TAFAZZIN ADCY1 CASK
CLDN9 CES3 CNOT4 ATP6V0A1 RPA1 CHRNA6 OXCT1 LDB3 COBLL1 ZSCAN12 FXYD3 CDHR1 RFX5 ATP5MJ FOLH1 DDOST ATP8B4 GABRG2 GTF2H5 GPR161 FUT2 STAT5B TRAPPC6A ZNF93 EPHA4
GNPDA1 SLF2 VPS72 PHKB ARID4B GUCA2B HAMP GATA3 SLC3A2 F3 ACTB ARL6IP4 DUSP3 CAD H2BC5 ANXA3 LAGE3 PLXNA1 ARHGDIB IARS2 ITGB5 KNG1 H2AC6 GORASP2 ELMO1
CRYBB1 RTL10 BBIP1 KCTD5 TIMM9 EPHB1 PCLAF GMPR2 GPAA1 TUBB6 ARMC8 DUSP4 GFI1B PUF60 EXOSC2 BMP4 SOX11 BAD BCL2L10 MROH9 EPRS1 SSTR3 COL16A1 B3GALT1 ZZEF1
IL1B ZC2HC1C LINC00574 HILPDA MTCL1 WIPF2 CALY IKBKE FPGT CBS COL5A1 GPX7 ZNF395 PTPRC CHRNA4 ENO3 ACTR3 EPO COL10A1 BTN3A1 ARHGEF10 EHMT1 FGFR2 SLC22A1 AKT3
SIKE1 SPTAN1 EFCAB14 CDC16 ARL2BP DNAJA2 GNAS BICD2 HUWE1 EED ARB2A FBXO11 CTRB2 ANXA5 XBP1 CD6 GUCY1A2 ARL1 AAK1 FERMT2 PCM1 FZD2 FAM13A FXYD7 CROCC
ARSB CCL5 DSCC1 COMT CDKN1C CAPN1 GK CYTH1 CDH18 FOXM1 ASIC2 ACTR5 FRAT2 GHITM PYY GPATCH3 LSM14A ALX3 ETF1 CYLD KHDC4 CD44 ADAM5 JMJD6 BCKDK
REEP4 TIMM17B ASB1
